Organism: Homo sapiens
Source: Enrichr library LINCS L1000 Chem Pert
Set type: genes differentially expressed after treatment with a drug or compound
Resource: https://clue.io/

Up-regulated or higher (152):
AKT3, ALCAM, AMIGO2, ANXA1, ANXA3, AOX1, ATP1A2, ATRX, AXL, AZGP1, BBX, BIRC3, BTF3, CALML5, CAMLG, CAV1, CAV2, CCDC92, CCN1, CCNG1, CCNG2, CD44, CDC34, CDKN1B, CDKN1C,
CELF2, CENPE, COBL, CREBL2, CSNK2A2, CXCL8, DDAH1, DOCK9, DST, DUSP4, DUSP6, EEF1A2, EGFR, EGR1, EGR3, EIF2S3, EIF4B, FAXDC2, FBN1, FHL2, FNBP1, FOLR1, FOSB, FOSL1, FOXN3,
FSTL1, GAB2, GJA1, GOLGA8A, GOLGA8B, GOLGA8H, GPX4, GSE1, H2AC11, H2AC6, H2BC5, H2BC8, HIP1R, HMG20B, HMGA1, HSD17B11, HSD17B2, IER5, IFI6, IGBP1, IGF1R, IGFBP7, IMPDH2, INHBB, IRS2,
ITGB4, ITPR3, ITPRID2, JADE2, KLF6, KRT7, LDLR, LOXL2, MAFF, MAP4K4, MAP7D1, MARK4, MGLL, MT1E, MT1H, MT1HL1, MT1X, MT2A, MTMR11, MYOF, NAV2, NFAT5, NFIB, NPIPA1, NSA2,
NT5E, OPHN1, PGLS, PKD1P1, PLAAT3, PLAU, PNRC1, POLR1D, PPA1, PPP1R13L, PQBP1, PTCH1, PTPRE, PTPRO, PTX3, QKI, RAP2A, RASSF2, RELB, RGS10, RHOF, RPL27A, RPL28, RPL38, RPS11,
RPS27L, RPS6KA2, SAMD4A, SCD5, SECISBP2L, SERPINB9, SERPINE1, SH3BP4, SLK, SMAD3, SMYD2, SOX4, SPEN, SRRM2, TBCA, TCF7L2, TESK1, TFPI, TIMP1, TIPARP, TPP1, TRIM8, TXNIP, USP6NL, VDAC1,
ZIC1, ZYX

Down-regulated or lower (109):
GSTA1, PRPF4, GRWD1, IGL, CD24, SLC15A2, TMEM14A, DPYSL3, KRT5, CA12, ITPR1, QPRT, SERPINH1, MSMO1, DTL, MARS1, SRSF7, KRT15, KRT19, DSCC1, ALDH3A1, SRPRB, KRT10, CALD1, CCNE2,
PPP1R3C, SLC31A1, SKP2, PDSS1, GINS1, NEFL, CDK2, MCM5, LEF1, POLE2, MYH10, CD164, FGFR4, PCP4, AKR1C1, CXCL14, TOP2A, ALDH3A2, CD74, ZWINT, MAPK1, CDC6, ALDH18A1, RFC5, IPO13,
EMX2, MYBL2, TOPBP1, HSPA1A, RRM2, GALNT14, DDIT4, CSTA, ATAD2, MAD2L1, TSPAN13, YME1L1, AKR1C3, RFC2, KRT13, PSPH, CYP1B1, COL1A1, LRRC17, SNRNP25, MCM6, PCK2, LTF, IDI1, PHTF2,
PRKCB, LAPTM4B, HDDC2, CDK1, PHGDH, IGFBP5, NREP, IGSF3, COL6A3, VAV3, SEC22B, FOLR1, SNRPA1, MCM3, FKBP14, TIMP3, GINS2, RGS2, ACAT2, AEBP1, MEIS2, FEN1, G3BP1, ODC1, EIF4EBP1,
CDC25A, BCHE, UBE2C, DPT, OLFML3, AQP3, MCM10, WARS1, TPD52L1

Set: LJP005 A549 24H-buparlisib-10
